STK16 knockdown 96h MCF7
Homo sapiens, Enrichr library L1000 Kinase and GPCR Perturbations

Set type: genes differentially expressed after knockdown, knockout, mutation or overexpression of the named gene
Resource: https://clue.io/

Up-regulated or higher (300):
CCNJL, YWHAH-AS1, OR7E156P, MAFK, PCDHGA11, GRM7, GAS8-AS1, RRH, PDHA2, RABGGTA, GPR63, ASB4, TAF1C, ANKMY1, PDE3A, SLC18A3, GLP2R, USP29, SMIM2, CEP41, EEF1A2, FNDC8, LOC100130331, AMBRA1, HEXA-AS1,
MCOLN1, ZNF277, FBXO24, FAM90A1, CCNA1, OR7C1, MTMR10, ZNF557, ME3, SUPT20H, ADGRV1, PSORS1C1, PPIA, TAAR3P, CYLC2, PRDM9, ZNF471, NSUN5P1, POM121L2, NOTCH3, MOSPD2, RNF8, OTUD7B, ADAMTS6, FGFR1,
LOC441601, MRNIP, MAML3, KCNQ1DN, CST8, TAS2R10, SLC38A1, STK25, PLEKHA6, RAB28, NCAM2, MYRF, RPIA, ASH1L, ADRA2C, FLJ11292, CCDC30, PLA2R1, SHCBP1L, TRADD, IL1RAPL1, IZUMO4, RASGRP2, DENND6B, LAMA1,
TPT1P8, NAA11, BRD7P3, PPP6R2, EIF2B5, SLC10A3, KLC2, LDHAL6B, DELE1, PRKACG, GSG1, BAIAP2L2, MAST2, LRIT1, CHD1L, ULK4, LOC100130741, DGUOK, SMCP, MMP24, ANKRD55, ZMYM6, CETN1, NRXN1, ZNF335,
YIPF2, GPR135, NECAP2, PGK2, ZNF35, SYCP1, LIMK1, BMP6, HDAC6, ZNF749, PMFBP1, SEZ6L, AKAP13, TRPC7, EIF3M, HTATSF1, TBX6, LRP2BP, ACSBG2, RNF31, TBX5, RPL35A, CACNA1G, RPL7, ERI3,
ADAM20, CD84, FFAR3, KRTAP5-9, MGAT5, CSNK1G1, IGSF9B, MCF2, DIAPH2-AS1, FPGT, LRRC41, RERE, FETUB, GRIN2B, OGDHL, CDADC1, LOC100272228, ARHGAP35, TSKS, MCF2L-AS1, SLC9A3, KCNH1, GRK4, RABEP2, GDNF,
FARP2, BTBD7, ZIM2, GOLGA6A, ITFG2, ARSD, NACA2, MACF1, PRKN, XIAP, PVT1, H2AC18, WDR55, PACSIN3, CCZ1, HABP4, AIPL1, SPAM1, ARPIN, H3C3, CLUL1, LOC647070, IQCK, CYLD, USP2,
RNF44, GUCA1A, XYLB, P2RY1, TAF7L, WNT6, TACR1, PMS2P4, DNAJC4, CER1, HGH1, SERGEF, OR2W1, TBR1, SLC38A12, CPLANE1, CEP162, LOC100507424, TTLL5, DENND5B, PDE12, MICALL2, TNFRSF14, MAGEC2, P2RX3,
GDF11, UBQLN3, TNNI3K, MORC1, TREH, CERNA1, PCDH11X, NOS2, PAPOLG, CENPB, LOC441204, ACTL7B, ZNF221, OR11A1, SPATA31F2P, PFDN6, KCNV2, KRT38, KCNJ9, PRO2964, FGF22, ZNF407, PEX16, VPS16, BECN1,
HECTD3, CRX, ONECUT1, NPHP4, LCOR, LCN1, PSME1, POLR2A, KRT19P2, SLC6A7, CALCOCO1, LINC00474, CEP164, FOXD3, THAP3, RBMXL2, TDRKH, ALX3, EFCAB6, ADAM3A, LINC00837, VPS50, SMUG1, HSPA1L, DOCK5,
KIAA1654, AP4M1, SOCS7, RPS6KA6, DDX4, GLRA1, CCL25, ASXL1, GPBP1L1, MAU2, SZT2, MS4A5, IL36A, GNAT1, PDE9A, RPS2P45, DCAF8, EFCAB14, AP4E1, EPB41L4A-DT, GJA8, CAPN10, WRNIP1, CCDC57, ZFYVE9,
ABCC10, CSH2, SIGLEC5, MINK1, OR2B2, ADAMTS20, PRPS1L1, CNTN5, SLC35C1, SSX7, IGLL1, XRCC1, RHPN1-AS1, DNAH2, VPS13B, FAM193A, DNAJC28, LOC100093698, GK2, TSC2, AMPD3, TAAR2, GPATCH8, ZSCAN32, ACTL7A

Down-regulated or lower (300):
AARS1, ACO2, ACR, ADM2, ADRA1A, AKAP10, ANKRD34C, ANXA2P2, AOX1, AP3S2, APOC4, ARHGEF2, ATF7IP, ATG9A, AVL9, BMP15, BUB1, C22orf31, C22orf46P, C3orf36, CA5BP1, CACNA1A, CACNG4, CADM4, CAMKK2,
CARS1, CCDC85B, CCNP, CD8B, CDC25C, CDH20, CDK5RAP2, CDKN2A-AS1, CDR2, CDX4, CELA3A, CELA3B, CELSR1, CENPF, CGREF1, CHAF1A, CHAF1B, CHD5, CHRNA4, CHST10, CINP, CLSTN1, CNGB3, COX11, CPS1-IT1,
CPT1A, CRHR2, CTNNAL1, CTPS2, CTSG, CYP20A1, DCTN5, DDX31, DEPDC1, DHODH, DHRS7, DKFZP434A062, DMWD, DRD2, DRD3, DRG1, DRP2, DYNC1I2, DYRK1A, EEF1AKMT2, EFS, EIF5, ERBB3, ESD, ESRRB,
FAM20B, FAM66D, FAM86C1P, FANCC, FANCG, FBXW10B, FBXW4, FCGR1A, FEM1B, FGF2, FHL3, FIRRM, GABPA, GABRR1, GDF3, GFRA1, GINS1, GINS3, GJA5, GMEB1, GNAI2, GNL3LP1, GNRH2, GP6, GPR143,
GPR173, GRIK3, GRIN1, GTSE1, GUCY2D, HCRT, HLCS, HOXB8, HOXB9, HPR, HSF4, HSPB2, HUWE1, ICOS, IFNA10, IL21, INPP5E, INSIG1, INSL6, ISCA1, ITSN1, JPH2, JPH3, KANK3, KAZALD1,
KCNC1, KCNE1, KDELR2, KIFC1, KLF11, KLK15, KMT2D, KNOP1, KRT13, LAS1L, LCMT2, LFNG, LHCGR, LILRP2, LMTK1, LMTK2, LOC100131510, LOC100131825, LOC79999, LOXL3, LRP3, LRRC75B, LY6G6E, MAP3K3, MAP4K5,
MAPK4, MCHR1, ME2, MED6, MEG3, METTL13, MLL4, MLN, MORC3, MOS, MPHOSPH9, MPIG6B, MPP3, MRPL41, MYH13, MYO1C, MYO5A, N4BP2L2-IT2, NCAPH2, NCOR1, NCR1, NCR2, NET1, NEU3, NF2,
NFX1, NIN, NMD3, NPY2R, NSUN7, NUFIP1, NYNRIN, OPN1SW, OXT, P2RY4, P2RY6, PADI4, PARP16, PARP2, PAX3, PCCB, PCDHGA1, PCMT1, PDE6G, PDE7B, PDZD7, PFKFB1, PHLDB1, PHLPP1, PI4K2A,
PIP5K1B, PITX3, PLA2G1B, PLPBP, PNLIP, POLDIP3, POLR2I, PPP2R2D, PRDM11, PRODH, PRPF38B, PRSS1, PRX, PSMB8, PTGS2, PTPN1, RAC1, RAD51B, RASA3, RBM10, RBM28, RCVRN, RDH8, RIF1, RPL3,
RPL39, RPLP0, RPS10, RUNX2, SEMA6B, SGCB, SGCD, SHANK2, SHC3, SHCBP1, SHMT2, SHPK, SIRPG, SKA1, SLC11A2, SLC22A2, SLC25A40, SLC35A1, SMAD4, SMARCAL1, SNU13, SNX7, SORBS3, SPC25, SPDEF,
SRP72, SRRD, SRSF5, ST8SIA2, STAT5B, SYCE1L, SYNGR1, TBC1D5, TBL1Y, TBX10, TCP10L3, TECTA, TFF1, THRB, TIMM44, TIPRL, TMEM109, TMEM11, TMPRSS5, TNFRSF11A, TOMM22, TOP3B, TOR1AIP1, TRAIP, TRPC2,
TSSK2, TUB, TULP1, TYRO3, UAP1, UGGT1, UNC5B, USP33, USP53, UTY, VWA7, WDHD1, WDR43, XBP1, YWHAH, ZC3H13, ZC3H15, ZMYM4, ZNF197, ZNF24, ZNF282, ZNF609, ZNF778, ZNF780B, ZPR1P1
